Gene set: MET_knockout_257_GSE25583
Species: Homo sapiens
Database: Enrichr library Kinase Perturbations from GEO
Study: GSE25583
Set type: genes differentially expressed after knockdown, knockout, mutation or overexpression of the named gene
Resource: http://www.ncbi.nlm.nih.gov/geo/

Up-regulated or higher (300):
PIGQ AKR1A1 SLC38A7 ZNF717 LRRC47 COG2 ELL CMPK1 DDX20 COPG1 CYP4F8 PEX16 WDR83OS FBXL8 LAPTM4A ACOT8 ZNF263 TSNAX MRPL33 YIPF3 BAP1 CASK SDE2 ICMT SMPD2
EIF2B4 PAQR7 PSMG3 MRPS12 ZNF317 ARSA ANAPC16 GFM2 ID3 IPO5 NUB1 MRPS18A MRPS7 OGDH ZNF574 TRIM41 NFKBIL1 NUMA1 SGMS1 NUDT16 HELZ2 UBAC2 VTI1B GJA1 TOX4
DECR1 FBXW8 XPO6 EXOC7 MED27 PPP1R37 HYPK BTBD1 DELE1 PUS3 PEX26 GAK ATP6V1H COMMD9 NAT9 CLIP1 SPG7 ERAL1 OAT RPL36AL KANK3 GOLGA3 PAN2 SF3A1 GSTZ1
TP53BP2 YIPF1 TMEM259 NDUFA2 ZNF280D ALDH4A1 PPP3R1 TADA1 IMPACT FAM114A2 CIB2 SENP2 SACK1H SMG1 GABARAP POLR2H EIF4G1 ARL6IP4 WBP1L AP4S1 HTATSF1 SHARPIN TIMM44 EARS2 MAN1B1
SLC22A1 ZFC3H1 SGK2 PRKAR1A TATDN2 TLE2 PUF60 FBXL3 TOR1AIP1 BUB3 CCDC86 RAB21 RIPK1 HACD3 DDRGK1 LSM7 MTPN NPR2 TXNDC15 SUPV3L1 ATP6V1D EIF4ENIF1 ATG13 PPP6R1 TMEM68
ZNF318 EIF2S3 SNX18 FAM3A NFKBIZ CLPP LDHA PHKG2 KMT2B WSB2 SMAD6 ATG16L1 HOOK2 KTI12 NMT1 MRPL37 KIAA2013 SMG7 MTCH1 MYDGF ISCU OSMR FASTKD5 SAT1 LSM14A
ACAA1 GNL1 STAT2 GOLGA5 CHMP1B C18orf32 UBA5 R3HDM2 BTF3 NGDN MMP15 BROX HIPK2 TMEM82 QTRT1 MAP3K1 AP1AR KLHDC3 COX17 SLC25A19 JUND GUK1 DNM2 INF2 RELA
DUSP6 CADM1 GLYAT PPP1R35 SRSF11 UQCR10 NDUFB8 ZNF76 VPS35L HPD RABGGTB RPL37A UBE2M PHPT1 SMAD2 EML4 EP300 COQ8B OPLAH NSUN4 AARS1 KALRN ZNF451 EIF4A2 LUC7L
AURKAIP1 SMIM14 EMC8 ABCF3 RALGAPA2 MFSD2A TMEM230 ZNF623 BCKDHA HMG20A UBXN1 ITFG2 EIF2AK1 NDUFV2 HINT2 TMEM128 DIS3L2 SLC25A26 CMAS EEIG1 ADPRM POLD4 KATNA1 TRIAP1 SLC66A2
SNRNP70 IRAK2 TAPT1 NUS1 PPP6C ACSF3 PSMC4 AFTPH SPTLC1 METTL3 SART1 MRPL12 SELENOS SNIP1 UBR5 PUS1 PPP1R15B ADIPOR1 CRELD1 GLRX5 LAMTOR4 EIF6 TMEM192 SLC68A1 YKT6
THUMPD1 ITSN2 GAA BET1L RBM8A RTCB DXO RUBCN NEDD8 UBL7 SLC4A1AP THAP11 PPTC7 RAB5C TMEM185B KLHDC10 NDFIP2 ZNF91 TBCB RAB11B DHRSX GET3 RDX FNIP1 SUGP1
RFXAP FAM20B HSP90B1 ABCB6 TMEM94 STK24 UXT COX14 LETMD1 TMEM134 IMMT RAB35 ETF1 UQCR11 ATOSB METTL25 UNC45A PPP4R1 CYLD PLAGL2 ANXA11 PROSER1 THAP7 ATP5MJ EMC10

Down-regulated or lower (300):
ITIH3 USH2A MRPL43 KLHDC2 PLD1 IFITM3 RPS12 NUDT5 SNX6 UROC1 PPP6R3 EMC7 BCL6 PDLIM1 ANXA6 BMP1 ELOF1 RP9 CHMP5 VAMP5 GLRA2 RNASET2 TNFAIP1 RAB1A FKBP8
NFE2L2 VEGFB MIOS SNRPD2 MAGED1 RPS3 NT5C3A FKBP9 NKAP TDRD7 BLTP3B RER1 GUCA1A CLEC4G OARD1 HMGN1 CNPY2 EMC3 STX7 VPS29 CCNG1 PRPS2 SMU1 RPL12 SLC37A4
NUCB1 PAPSS1 ZBTB7A ANXA4 LEO1 EIF4A3 SNX7 SNRPD1 STK38L UBA2 PROS1 PROK1 TUT7 RPS8 SEC24D COPA C9orf78 OSBPL2 RPL35 WBP4 RPS16 CEP19 TTC13 TBC1D20 PDE6D
SNX4 C3 CFB TMCO4 JMJD8 SFXN1 RBM28 TAF10 CHCHD7 TOR1B HLA-DRB5 RPS10 CD151 CTF1 KDM1A GRHPR USP39 TMEM14C RNF166 SYPL1 HLA-E SMARCE1 RPS2 YWHAQ IGFBP5
MRPL52 MYL12A CTNNB1 CCDC12 FAM167B MRPS9 CHD4 ATP6V0A2 SLC25A5 SLC9B1 RAB28 CIAPIN1 EXOC2 F7 RPS7 SQOR TFRC VEGFC FARSB C5orf15 PIGX CD74 MACROH2A1 NSF DNAJC4
ABCG5 PRRC1 PRKG2 RPS4Y1 CYP4B1 RPS17 PIP4P2 GM2A DMAP1 PIF1 VAPA OSBPL11 F10 COPB2 POLR1E H3-5 FRRS1 TMX1 HLA-DQB1 SRP72 CRP MBNL2 STAB2 GPT CPPED1
INTS4 MMRN2 NEDD1 PIGF GPC4 MAST2 SEC13 TBC1D2B RPL28 RHOQ EMC2 EIF3I HNRNPDL BICRA PDCD2L RCN3 SEC11A RPL18 FKBP1A PARP2 TJP2 ATF5 C2 FHL1 PREP
MICU2 SNRNP200 CUL4B SEMA4A TRIM25 HDAC2 SPCS3 COQ7 OLFML1 BLOC1S6 IMPA1 OR5J2 AKR1E2 SCAND1 QRSL1 BSCL2 CETN3 EIF4EBP1 DYNLT3 NPEPL1 RPL19 ZNF207 C1GALT1C1 CIRBP RPL5
PCSK7 TSC22D3 PIK3C3 CLUH NAA35 PRKRA NAGLU KEAP1 MED6 MDH2 GFRA4 RAP1GDS1 GLG1 INTS14 YWHAG SLC5A11 SURF4 MED30 PDE8A GOLPH3L CCNG2 PRDX4 SH3BGRL HAL NFATC2IP
EIF1B SEM1 TSPO CD81 GAB1 GATA6 OAZ2 LRP10 DAPK2 AFM ZFAT PNRC1 RPS5 METAP1D SRP14 COMMD3 RBFOX2 NAE1 KRT7 PSME1 LEPROTL1 VPS28 TTC22 GCGR SLC30A6
PSEN2 GFOD1 NCOR1 STEAP2 PSMB8 TPST1 PLXNA2 DHODH POLR2F APOF SGPP1 OR2AG1 RPL7A TTR SLC30A1 SCD NTPCR GOLIM4 ITIH1 PPP2R5E SAP30L SHFL CUL1 TMEM176B ECPAS
ZFYVE21 DCTN6 NUDCD2 RPL24 SLC35B4 AGPS COG1 RPL13A CRYL1 TSEN15 HLA-DQA1 TRIR DCUN1D5 HACE1 ARF1 RGS16 PSMG2 MRPL36 EIF3G FNDC3B EEF1B2 PTK2 CSNK1G3 AARSD1 ZNF32
